Screen: Cell-essential genes in GaMG
Species: Homo sapiens
Database: BioGRID ORCS
Description: Genes with a Scaled Bayesian Factor (BF) greater than 0 were identified as fitness genes (hits) for this cell line in this CRISPR screen. The modified BAGEL analysis computed gene-level BFs by the sgRNAs by averaging them instead of summing them. A 5% FDR threshold was used.
Cells: GaMG (Glioblastoma Cell Line)
Setup: Timecourse, 14 Days
Phenotype: cell proliferation
Library: Human CRISPR Library v.1.1 (CRISPRn, knockout, Cas9)
Format: Pool, negative selection
Genes scored: 17995
Analysis: BAGEL
Hit criterion: Score.1 (Bayes Factor) > 0.0
Study: Behan FM (2019), PMID 30971826

Hits (1907):
TIMM9, TICRR, THOC2, TCP1, STX5, SRSF3, SRP54, SRP19, SNRPG, SNRPF, SNRPE, SNRPD3, SNRPD2, SNRPD1, SNRPA1, SNRNP200, SMU1, SMC3, SF3B5, SF3B4, SF3B3, SF3B6, SEC61A1, SCD, SBDS,
SARS1, SACM1L, RUVBL2, RTF2, RSL24D1, RRM1, RPSA, RPS8, RPS7, RPS4X, RPS3, RPS29, RPS28, RPS27A, RPS21, RPS20, RPS19, RPS16, RPS15A, RPS15, RPS14, RPS12, RPS11, RPLP0, RPL7A,
RPL7, RPL6, RPL5, RPL37A, RPL36, RPL34, RPL32, RPL31, RPL30, RPL3, RPL27A, RPL26, RPL24, RPL23A, RPL23, RPL21, RPL19, RPL18A, RPL17, RPL15, RPL13A, RPL13, RPL11, RPA1, RGPD6,
RGPD2, RCC1, RAN, PUF60, PSMB4, PSMB3, PSMA7, PSMA6, PSMA3, PSMA2, PRPF38A, PRPF31, PRPF19, PPWD1, PPAN, POLR3B, POLR3A, POLR2K, POLR2F, POLR2A, POLR1B, POLD1, PMPCB, PLK1, PKMYT1,
PHF5A, PHB2, PHB1, PCNA, PAK1IP1, PAFAH1B1, NUTF2, NUP93, NUBP1, NSF, NPIPA5, NOP58, NIP7, SNU13, NEDD8, NCBP2, NCBP1, NAT10, NARS1, CIAO3, NAPA, NAA50, MFAP1, MED6, MED11,
MARS1, MAK16, MAD2L1, LSM5, LSM3, LSM2, LRR1, LONP1, LCE1E, KIF23, KIF18A, KIF11, KCMF1, ISCU, IARS1, HSPA9, HNRNPL, HNRNPK, H2BC15, H2BC7, H2AC14, HEATR1, GTPBP4, GPX4, GINS2,
GGPS1, FAU, ESPL1, ERH, ERCC3, EPRS1, EIF4E, EIF3B, EIF3A, EIF1AX, EFTUD2, EEF1A1, DYNLRB1, DTL, DHDDS, DBR1, DARS1, DAD1, CTDP1, CTCF, CSE1L, INTS11, CPSF3, COPS5, COPB2,
COPB1, CKAP5, CHMP2A, CDK1, CDC27, CDC16, CCT8, CCT6A, CCT4, CCT3, CCNK, SPOUT1, BCL2L2-PABPN1, BANF1, AURKB, ATP6V0C, ATP5F1A, ATP2A2, ARL2, AQR, ANAPC10, ANAPC1, ALG2, ALG1L1P, ALDOA,
ACTR10, ABCE1, AARS1, YARS1, XAB2, WEE1, WDR74, WDR33, VPS25, VCP, UBTF, UBL5, UBE2I, UBA52, U2AF1, POLR1F, TUBGCP4, TUBB, TUBA1B, TOP2A, TONSL, PSMG4, MCM2, DKC1, BIRC5,
RPL38, RAC1, EIF4A1, TRAPPC1, RRN3, CIAO2B, PLGLB2, ACTR1A, POLR2B, WDR75, RANGAP1, SS18L2, RPA3, EIF4A3, ARIH1, MED4, QARS1, WDR18, POLR2G, VPS28, SF3B1, NIFK, KAT8, TBCD, DDX54,
SF1, RBX1, XPO1, POLR2C, DYNC1I2, MPHOSPH10, NUF2, NOP16, HAUS6, PPIL2, POLR3H, ALYREF, COG3, RHEB, LAS1L, ALG1, UBE2M, CRNKL1, PSMA1, CPSF2, SCAP, RPS23, GPN1, IMP4, NHLRC2,
WDR43, CLP1, RRM2, LYRM4, DDX49, RPL8, LSM7, SEC13, SRSF7, ORC6, CHAF1B, VARS1, TBL3, FARSB, SRSF2, RPL12, UTP6, GTF2E2, PSMB6, DDX56, PRELID1, PRPF8, LTO1, EIF3G, CDC23,
H2BC3, HAUS4, TINF2, NOP56, TRAPPC8, TSR2, PPP1R12A, EIF3CL, ATP6V0D1, UBR4, ATP6V1A, SF3B2, SPC25, WDHD1, RABGGTA, CWC22, GINS4, TTC27, DNM2, NUP133, SNRNP25, DDX21, TMED10, SPCS3, SUPT5H,
EEF2, ATP6V1B2, HARS1, CDC7, HAUS5, BRF2, TRMT112, PSMA5, LUC7L3, CDC45, GINS1, VMP1, HAUS1, CDT1, BUB3, PES1, GPN2, MYC, POLR2E, SPDL1, HINFP, MCM6, SPC24, HSPA8, YJU2,
DDB1, SF3A3, RPF2, SYMPK, PRC1, EIF3I, POLD2, WDR77, RPS5, CHMP4B, NDUFC2-KCTD14, XRCC6, GPHRA, RCL1, CARS1, RRS1, SMC4, PLK4, ELAC2, MCM5, CENPM, PSMD11, PSMB2, BMS1, UFD1,
GTF2E1, SRSF1, DDX18, GSPT1, EFL1, COPZ1, TOP3A, U2AF2, PFDN1, PCBP1, RBMX, PPP2CA, BUD23, CDK7, RACK1, MCM3AP, TRAPPC3, MCM7, RPL36A, SEC61G, TRMT5, SCFD1, RFC5, RPL10A, RSL1D1,
RPAP1, EIF3D, ABCB7, EIF2B2, ALG11, ATP5PB, ECD, CENPE, EIF2B4, RPLP2, NUP88, COPE, RBM14, PNO1, FBXO42, HMGCS1, UXT, C19orf53, KARS1, GTF2A2, RACGAP1, PSMD12, LSM4, PSMB5, FAM86B1,
PFDN5, SART3, MDN1, INTS6, DDX47, ATP6V1C1, MARS2, CDC123, EIF3F, CPSF1, SNW1, TRIM37, NUDT21, PRAMEF6, RAD51, NUP85, TAF1B, POTEM, SLC25A3, KIN, PSMC3, ORC4, EIF5A, TBCA, PDCD11,
ITGAV, COPA, NEDD1, TIMM10, DNMT1, TOMM22, EIF2B5, MED31, RBM17, USP39, SSU72, SUPT16H, INTS9, PSMB1, SNAPC4, KCTD10, FGFR1, SKIC8, CHCHD4, ATP5F1D, CHMP7, GTF3C1, YBX1, SRP68, DDX20,
WDR12, RFC4, PSMD6, DHX37, H2BC9, GRPEL1, TOPBP1, SRBD1, RINT1, ANKLE2, RPLP1, SUPT6H, RPL18, ACTL6A, ACTR3, POLE2, INCENP, INTS4, NDUFB9, SREBF2, ATP6V1E1, UTP25, SDE2, PDPK1, RIOK1,
RPL22, CIAO1, BOP1, RBBP5, KPNB1, UPF1, TFIP11, NRF1, INTS2, SARS2, NSA2, CCT7, SNF8, PWP2, PSMA4, MTBP, BRF1, PSMB7, PAM16, CDK9, MRPL17, FCF1, PKN2, TSR1, EXOSC9,
NAPG, ARMC7, WDR82, LARS1, WDR3, EIF2B3, RRP15, PREB, CDC5L, TUBG1, RPS24, CHEK1, TUT1, LCE2A, RPL35, TUBGCP2, SEH1L, PFDN2, RBM25, UTP4, NAA38, ZPR1, RPS9, POLR2I, POP1,
PPAN-P2RY11, SF3A2, DNAJA3, RPA2, CLNS1A, RPL14, DYNC1H1, ANAPC2, DCTN6, FARSA, URI1, NCAPH, CCT2, DONSON, DDX10, WARS1, TXNL4A, RUVBL1, PSMC6, PPP1CB, IMP3, EIF2S1, EIF1AD, CENPN, PRPF38B,
DDOST, ARFRP1, UTP20, CUL3, GNL3, SMNDC1, NOC4L, MRPS21, ACTR2, MT1E, CTU1, TSLIG1, PRELID3B, RNF20, RNMT, TUBA1C, PRMT5, ILF2, NVL, ARPC4, PDCD7, EXOSC6, POLR2L, ACTG1, UNC50,
PSMD3, TUFM, CDC42, SLC35B1, PPP1R11, SLU7, UTP15, SON, BRIX1, TUBGCP3, MRPL23, CTDNEP1, ELL, MTOR, GTF2H2C, URB1, CDC37, YKT6, MZT1, TRNT1, NRDE2, HCFC1, OSGEP, RFC2, VIRMA,
DDX59, MMS19, POLR1C, SYS1, PCID2, KRR1, MLST8, PPP1R7, NUP160, PRPF40A, TUBGCP6, DUT, RPP38, SAMM50, NUS1, ISG20L2, RAE1, ETF1, NMD3, RRP1, NOL9, CCNA2, CFAP298, DHX36, UTP18,
HAUS3, RFC3, COPS2, PRIM1, AARS2, URB2, RPL4, DIMT1, TBCB, EXOSC2, DPH3, EXOSC3, MRPS16, EXOSC7, PSMD13, H2BC4, RPS13, DDX24, RABGGTB, ELP3, RNGTT, PFDN6, SRCAP, KDM8, ISY1,
TARS1, EXOSC4, TAF6, EIF3E, USP7, POP5, NUCLEOLIN, UPF2, TBC1D3F, LIMS4, TIMELESS, AFG2B, POLR2H, ATP5F1C, COPS8, NOL10, YARS2, MIS12, TIMM23, IGBP1, COPS6, SKP1, ABT1, PNPT1, POLR2D,
RPN1, COX17, PRPF4, NCAPG2, ZBTB35, BUD31, BCAS2, POLD3, RBM19, CDC20, NSL1, INTS7, DDX51, THOC5, SRP9, NOL6, ATP5MG, TAF10, NUP62, PCYT1A, SGO1, MBTPS1, MRPL47, MRPS34, RPL35A,
SUPV3L1, CEBPZ, GGTLC2, CCNB1, PRMT1, CDC26, PTPN23, GPS1, GARS1, ATP6V1D, CACTIN, SDAD1, TFAM, UBA1, GINS3, SNAPC2, LEMD2, TOMM20, SKA1, ATR, NCAPH2, OPA1, DHX15, HAUS7, SNRNP70,
DNM1L, FBXO5, COG1, NUP155, MRPL53, USP5, ANAPC5, RPL27, TRMT10C, ATP6V1G1, RBBP6, HNRNPH1, MRPL44, SNRNP27, UQCRFS1, CRCP, DCTN3, RPS6, TAF1C, PDRG1, COG8, CTNNBL1, PPIA, ISCA1, EIF5,
PTPN11, RPP21, CDC73, DHX16, CHAF1A, HAUS2, DCTN5, POLRMT, MRPL34, RPL28, TARDBP, TMA16, THOC3, WBP11, LTV1, TIMM22, PSMD2, GTF2B, COX6B1, RPTOR, CTR9, NOP14, WDR70, TOMM40, MTREX,
NDUFC2, ERCC2, UBE2C, RRP7A, TRAPPC11, PLRG1, XRN2, POLR3K, SPCS2, EXTL3, SSRP1, PGAM4, MTPAP, LAMTOR3, MTG2, MAT2A, UBB, PTK2, H2AC16, FSAF1, ZC3H8, INTS3, MRPL39, CLTC, ANAPC4,
LETM1, DHX8, PPP2R1A, CDK2, MRPS12, MED14, RRAGA, TP53RK, PMPCA, SBNO1, MBTPS2, NAA15, POLR3C, WDR36, RGPD1, GTF3C2, YAE1, GEMIN5, SNAPC1, CSNK2B, AFG2A, ATXN10, GTF2F2, PSMG3, EMC7,
NBAS, ARL1, EIF3C, SETD1A, ATP6V1H, RPS2, EIF6, CRKL, FERMT2, ELP4, PSMD1, SLC7A6OS, TXN, RRP9, ARPC3, ABCF1, DNAJC17, PABPN1, SMC1A, GTF3C4, MRPS25, EIF2S3, MFN2, PSMC4, NOC2L,
CCT5, TUBGCP5, MED29, CNOT3, MRPL45, GNL3L, RPS18, SC5D, SAP30BP, SNAPC3, CSTF3, ZNHIT2, MASTL, GBF1, CDK11A, DHX33, USPL1, CHMP6, PGGT1B, DMAP1, UQCR10, POLR3E, TNPO3, RNF8, METTL16,
MRPS14, LSM6, GOLT1B, MTIF2, CINP, SRPRB, URM1, 729574, NUP54, LPAR1, NDUFA9, SNRNP35, TPR, HS2ST1, CDC6, RMP64, ORC1, MRPL21, NHP2, EXOSC8, NLE1, TRIAP1, MCM4, NDUFS2, POLA2,
MRTO4, ELP5, XRCC5, POLE, POP7, UROD, NDUFB3, PPP1R2, DAP3, FMC1-LUC7L2, NDOR1, DDX52, SMARCA5, PPA1, ATP5PD, GFM1, SMG6, MRPL4, FDX2, GRB2, MRPS22, MCM3, PPP1R10, EIF1, POMP,
ARCN1, CTU2, CDH2, COG2, PSMD14, RBBP4, COPS4, AURKA, WDR5, COQ4, TIMM29, AKIRIN2, TSG101, H2AC15, SNRPB, CCND1, OTOP1, TRAPPC5, CNOT1, UQCRC2, SOD1, HDAC3, NFYB, SF3A1, H3C13,
POP4, GPHRB, NOP10, MED22, NELFCD, MMS22L, KRTAP9-4, ALG14, ZMAT2, NCAPG, DDX11, THAP1, DNAJC8, RIOK2, GPN3, PISD, IARS2, ATP5PO, GABPA, UTP11, PAF1, PSMD4, BUB1, NDUFS1, HYOU1,
ELP2, SPRTN, NDST1, VCX2, CDK6, HMGCR, PCBP2, BANP, GOLGA6A, SMC2, BORA, GAR1, MRPL55, ZNF207, CENPK, PIK3R1, NDUFB10, TANGO6, AATF, SNUPN, NOB1, RAB18, RARS1, GTF2A1, FAM32A,
DIS3, HJURP, ELOC, VPS18, MRPS30, PSTK, CENPL, OSBP, MED17, DSN1, MRPS17, AQP7, TRAPPC2, TIPARP, NDUFA6, SPRING1, SRP72, NUP214, CYB5B, TBCE, NUBP2, NPLOC4, U2SURP, GTF2H2, GABPB1,
MRPL10, NGDN, ELP6, PRPF3, RPS19BP1, FECH, FNTB, SKA2, PSMC2, POLR3F, PCF11, ILF3, TRRAP, TIMM44, RNF113A, CPSF6, RBM42, OGT, TTI1, MOCS3, STARD7, THOC7, ISCA2, SLBP, BRD4,
MRPL9, LSM10, ATP6AP1, ZRSR2, SEPSECS, DHX30, FNTA, SFSWAP, ACTR6, HNRNPC, MYBBP1A, ARGLU1, NFS1, RPF1, VCX, EXT2, NPAT, TOP1, ACTB, FIP1L1, THOC1, PDSS1, COX20, POLR1H, BCCIP,
KRTAP5-10, SIN3A, UBE2N, DPY30, TIMM13, SFPQ, POLR1E, MIS18BP1, UBE2L3, HAUS8, RPL7L1, ZNG1A, PELP1, TAF1A, KRTAP5-6, TTK, BPTF, NUTM2F, PMF1, DDX27, MED21, ZNG1C, INTS8, TNPO1, MRPS35,
BNIP1, MRPS5, LIMS3, MED30, CCAR1, THG1L, CENPW, LCE1F, MRPL27, GOSR2, B4GALT7, NDC80, RICTOR, SYF2, EXOSC5, NUP58, LSM11, RFT1, RBM8A, CDC40, VBP1, GFER, HNRNPU, SSB, MCRS1,
PRCC, PRPF6, QRSL1, RNF103-CHMP3, ESS2, COG4, AHCTF1, TFB2M, METTL17, NCAPD3, NELFB, LAMTOR2, EIF2S2, SUGT1, TRA2B, TGS1, MRPL37, LSG1, HSCB, PKM, NUDT4, MRPL41, ELP1, COX6A1, TMEM126B,
FARS2, CENPC, COX7B, KRT86, MRPL43, VDAC1, PSMC1, MRPL18, PSMD7, TRAPPC13, PDE12, MED28, NDUFA3, H2BC11, MRPL11, RPS10, PRPF18, GGTLC1, NARS2, AGAP6, LCE2C, LCE2D, WDR24, SEM1, PHAX,
PDS5A, CERS2, DCTN2, MRPS18A, RNPC3, VPS35, EFNA3, ANAPC11, USE1, SMARCE1, CAND1, AK6, GTF2F1, RTCB, POLR1G, CDCA5, MRPS18C, SSX3, RPAP3, DDX28, FLCN, TTC1, MEPCE, IPO9, RAB1B,
NOP9, VPS54, NOL8, MTO1, RAD21, NDUFS8, SSX4, PARS2, MED26, SMARCA2, MRPL20, GNL2, NSUN4, LIN52, CDCA8, GET4, NDUFS5, RNF40, MRPL38, RCOR1, GPKOW, PPIL4, YWHAZ, MRPS23, RHOQ,
TAF5, NOL7, ITGB5, COXFA4, NCAPD2, DROSHA, NDUFA11, CNOT11, ZBTB11, CYFIP1, NFYC, ZNF705D, PTPN20, CBLL1, SLC39A7, UBAP1, TEFM, TELO2, PNN, CCDC51, UBA2, MRPL28, GPATCH1, ZC3H13, CHCHD1,
GEMIN4, EIF3M, WDR7, ACO2, RAMAC, NUP107, MNAT1, SREBF1, SRRT, UQCRQ, TAF2, POLR1A, TXNRD1, DNAAF10, AP2M1, EEF1G, NUP205, GML, ATL2, MAGEA6, SUGP1, DDX19A, MRPL16, COP1, PABPC1,
MED27, COX5B, COX5A, ATP6V0B, STX18, METTL14, LYRM7, TAF1, RTRAF, CHMP3, ACSL4, GTF3C5, ZNF335, NDUFA8, LIN9, NGRN, NOL12, NAA10, NOM1, NXF1, NDUFV1, MAGED4, DNAJC11, SMC6, NOL11,
RPS25, MAGED4B, RBBP8, NDUFA13, CYCS, TSEN2, DHFR2, CAPZB, TM2D2, GLRX5, TARS2, DBF4, SLIRP, EWSR1, ZNF407, NDUFAB1, SART1, PAG1, TRUB2, F8A3, NUMA1, CIAPIN1, CSK, H2BC6, HSPA5,
CCNH, FAF2, MAGEA2, WDR25, PITRM1, DDX46, LARS2, YY1, MT1B, BET1, MRPS10, TERF1, NISCH, RAB1A, POFUT4, H2AC17, PYURF, PPA2, LAGE3, EEF1B2, TIPIN, TWNK, GEMIN7, INTS1, ITGB1,
IDH3A, NKAP, NELFE, GTF3A, RARS2, UBE2S, NAA25, GZF1, UBE2D3, TMEM165, NOPCHAP1, UTP14A, H2BC13, ABCB1, YTHDC1, KRTAP5-11, ZFC3H1, SAE1, COQ2, HMGN2, SRSF10, COPG1, GOT2, MRPS24, YEATS4,
MAX, EIF5AL1, SHOC2, ZNF593, FTSJ3, GET1, MTAP, CMC2, MRPL54, WBP1, AFG3L2, ALG10, RBMXL1, SRPRA, SCARF1, RNF11, PSMD8, RPP14, HSD17B4, GOLGA6B, MRPS33, EIF5B, NAA20, MRPL36, TMEM14B,
GUK1, LCE1A, SENP6, NUP43, KRTAP4-11, RTF1, EIF3K, CADM4, HSP90B1, NOP2, CCNT1, BOLA3, CXXC1, HSPD1, ZNF492, FAM120A2P, ARHGEF12, USP10, UBC, MCMBP, CHD1, SNRNP40, RMP24, DDX3X, MRPL35,
RBM22, WTAP, DHX38, BUB1B, RPE, SFTPA1, NDUFB7, ALG13, GLRX3, TIMM50, NOLC1, SRFBP1, SLC9B1, UQCR11, RPAP2, MRPS28, CHD8, ILK, MRPS18B, OXA1L, PWP1, EXOC2, EEFSEC, DDX39B, FAM25A,
PHF6, CREBZF, SRSF11, PDCL, COX10, IK, KIF4A, CEPT1, MRPS31, POLR1D, SCAF1, PIGB, ZNF148, MAEA, COX6C, EMC4, VPS53, PYROXD1, AGPAT4, DRD5, H2BC8, BYSL, MRPL48, NDUFA1, WARS2,
HYPK, NUFIP1, ZBTB17, SUDS3, ZCCHC9, RRP12, HTATSF1, INTS12, GRWD1, TUBB4B, PSG2, YIPF3, EIF1AY, UTP3, RABL2A, CDC25B, IPO7, KANSL1, SRF, TIMCC, MTERF3, TAF7, EIF3L, MCM10, FOSL1,
KIF20A, UQCRC1, ACOX1, RBM39, USP8, ECSIT, FCGR1BP, DCPH1, RBMX2, HSPE1-MOB4, DOT1L, FAM91A1, RNPS1, AAMP, GNB1L, MRPS6, MRPL3, WNT6, USP36, AK3, SNAPC5, DCTN1, MTFMT, ARL5A, KYNU,
FRS2, EHMT2, H3-4, CIAO2A, VPS16, TMEM242, METAP2, RPUSD4, TUBG2, NDUFA10, MRGBP, PLG, CHORDC1, CSTF1, DEFB103A, DDX23, MED18, SURF6, MRPL1, MED20, CIMIP1, RPP40, ATP11B, TEX10, PRORP,
LRPPRC, NUDC, GSTT2B, GFM2, FKBP1A, MRPL49, TRAM1L1, PTMA, OLA1, EMC3, AIRIM, KANSL2, KAT5, SMARCB1, UBE2NL, AQP12B, HMHB1, KANSL3, MED8, ZNF501, EMC2, ANLN, PSG11, RNF4, DDX41,
BACC1, SNX13, TPRKB, ADAMTS17, AKIRIN1, DPAGT1, ZNF830, TMEM41A, TAP1, LRRC37A3, NAIF1, HRH4, AHNAK, HSPE1, PRDX4, ADGRL2, TIMMDC1, AQP1, GET3, PAK2, TCOF1, HNRNPM, GPX8, COG6, EXOC1,
NSFL1C, LGI1, NFYA, AGTR2, CSNK1A1, CCDC6, IBA57, TBC1D20, RHOG, LCE2B, EPM2AIP1, BPNT1, ACLY, MRPL32, ATP2B1, KRTAP9-2, STIL, EGR2, ENY2, H2AC12, RPN2, HOXD13, PCNP, INTS5, NUDT16L1,
MTRF1L, RGP1, TOMM70, CCDC86, YJU2B, NDUFB4, RIC1, COX7C, PAPOLA, KRTAP9-6, CHERP, ING3, ADAR, LCE5A, ZNF44, NDUFB1, INO80B, HNRNPA1, TUBB2B, ERVV-1, MIPEP, ADGRG4, HNRNPA1L2, VPS51, CWC27,
MRPS9, ZNF575, EXOC3, CC2D1A, GTF2IRD2B, XCL1, GEMIN8, TBCC, GTF2H1, ARL10, LRRC1, ATP5MJ, AZGP1, AKAP19, KCNJ9, BMF, CELSR2, ADSL, SLC35B2, CCDC9, EXOC7, HARS2, H2AC6, CD3D, PNISR,
PSMC5, UFM1, SH3GLB1, MRPL19, ANTKMT, PAQR8, MIX23, PRR13, HELZ2, UBA5, ZMAT5, ACSL3, SSX2, RPP30, PRDM10, TTF1, ERAL1, KNL1, MRPL52, KRT31, KRTAP4-2, CARM1, NDUFB2, KIAA0825, CSTA,
SSBP1, RAD1, NDUFS7, DNAJC9, TCEAL3, LANCL3, RSPH9, AMY2A, PPP1R8, LCE3D, FAM133B, CARS2, HPCAL1, SMG5, UBA6, RNASEK, NOC3L, PRP4K, TMEM11, PDCD2, RELA, DHX9, FBXW11, MRPS2, SNAPIN,
AP1G1, POT1, XRCC4, SASS6, CSNK2A1, FGFR1OP2, PIK3CG, CEP192, NOP53, SYT15, ABCB5, GLCE, GYPB, ASCC3, TFAP2A, USP12, PTK7, E4F1, COX11, UTP23, PRKRA, PEX13, ARHGAP11A, INO80, VEZT,
AKR1B15, NELFA, SP3, MAPK8, NCOA4, SUCLA2, MED10, RHBDF1, KIFC1, RBM10, SRRM2, SEC22C, EIF4G1, FBXL3, ZNF705G, DDX6, ATAD5, TMEM183A, PGGHG, UGT2A3, NACA, ARID2, DEFB114, NIBAN1, RASGEF1B,
COPS3, DHX35, UGGT2, IRX6, MRPL40, GALNT13, GNL1, ARHGEF5, ACSM1, NUPR2, GSTA5, METAP1, KLRC2, FAM13B, NR1H2, MGLL, KIR3DL1, MTRFR, ITPK1, LRRC17, IL36B, PPP6R3, HAP1, COX16, NAF1,
NUP35, KRTAP5-1, CCDC144NL, TTI2, TAS2R10, PPP1CA, HS6ST1, PDZD4, EDC4, TAF8, ATP5MF, MIXL1, RPRD1B, TAMM41, SLC25A41, MYG1, ORC2, CRLS1, AP2S1, KCNA5, DMAC1, SLC25A46, NOMO1, ZNF92, MPP2,
PGAP6, CLTCL1, EEF1AKMT2, HEATR5B, ANXA3, ZNHIT6, ORC5, MRPL2, PGD, PZP, ZBTB10, ATP6V0D2, KRT8, ARMC5, SAP18, RSPH10B2, IFIT5, LMNB1, MYO1G, MYH9, UFC1, VPS37A, LIMS1, CENPF, PIK3CA,
PIK3C3, LRRC71, PIGK, HPS1, SNRPC, P2RY8, GDF1, YWHAG, FAAP20, SSX5, ZNF567, USP30, NAIP, AXDND1, GLTP, GOLGA6C, POLA1, GBX2, CPSF4, SRRM1, DHX40, LELP1, PPRC1, AKR1C2, GATB,
NRBP1, KCNJ12, MPHOSPH8, ASCC1, PPP4R2, ZNF486, EBNA1BP2
